Organism: Homo sapiens
Source: KnockTF
Method: differential expression after knockdown or knockout of a transcription factor or cofactor; direction is not given

Most changed genes, in the source's order (500):
MUC5B DKK4 ARHGAP24 KEL SNAI2 ALDOB NOVA1 MEP1A COL5A1 PLCB2 GSTA2 COL25A1 HS3ST3A1 EYS TNFRSF6B TNNI2 SLC25A34 NOXA1 TMEM132B TRPM8 VWA5B2 TRIM9 MED12L SLC1A3 AQP3
CDHR1 SLC1A7 BMPER PNMA2 RNF150 LOC388242 IYD ARHGAP4 UGT1A1 HBQ1 PTGER4 UGT1A6 BHLHA15 SYTL5 ANO4 PCDH19 SATB1 CHI3L1 UGT2B4 PLCH2 DUOXA1 CHSY3 MUC12 GP2 COL11A1
ATRNL1 COL4A2 CCBE1 PSORS1C1 AGR2 ACTN2 BCHE PCSK1N TMEM121 TMOD2 CPM TMPRSS4 AKR1C4 CCL22 LSAMP PKHD1L1 PPP1R1B CHAD CCDC85B PDK4 RASGRP3 BHMT SLC25A47 HOXA7 IFI44L
BEND6 OBSCN FGD5 MAMDC2 FASLG TLX1 CITED1 NPPB MRAP2 CCDC74A EIF4EBP3 H2AC20 CTNNA2 CHST6 C8G TMEM190 SPEF1 VNN1 UGT2B11 SEPTIN3 UST GALNT12 GJA3 PPP1R3A TAFA4
HGFAC PDIA2 PHLDA2 SLC16A2 DPYS RHPN1 SYCP2 HMGCS2 JAM3 EPB41L3 DAAM2 CPA6 ZNF467 LAMA2 C9orf153 SLC26A9 PRKX FLJ30679 FANK1 SPNS3 ZMYND12 PRR7 IGFBP5 APOLD1 DRD4
UNC5B OPRD1 LRRIQ1 MSI1 PSD2 ZNF837 ADAMTSL3 CLSTN2 PKHD1 SSC5D FSIP2 LRRK2 TRIM31 H2BC17 TMIGD2 RUFY4 KLRC2 MMRN2 MAN1C1 PDGFD VAT1L LOC401242 SEPTIN5 TSSK6 TRAF3IP3
KCNH2 SRI TMEM40 SLC26A3 SLC16A12 FA2H CALHM2 FBXW10B LINC02145 TH LIME1 POLR2J2 SYNPO GDA RAPGEF3 NFATC1 BMP6 WNT10B SLIT3 PCLO RHCE PEDS1-UBE2V1 MYH7B SCAND1 TRAPPC5
HBA1 PPP1R1A REM2 NRG1 ZNF423 DUSP15 CKMT1A OCA2 WFDC3 KIRREL2 ZFR2 C10orf95 STARD8 DSC3 FYB1 TMC5 FAM151A MFSD2A CD52 GPR173 ENTPD1 GGT6 SULT1E1 PRR22 ANXA13
KRT13 GRIN1 SEMA3C LAMC2 ADD2 EYA4 NPR3 FGF1 IL18R1 S1PR4 GDF1 CYP1B1 RASGEF1B SKAP1 RSPH10B TIMP4 MAP1A KCTD19 PKIA FUT9 THBD EPHB3 FAM169BP MITF KIF4B
SYT8 LGI1 AGTR1 ZDHHC19 MEI1 FGFBP2 GLTPD2 NRN1L LY6G5C HOXA10 ISG20 CASC2 HABP2 TIPE3 ZNF860 BBLN F12 SCNN1D BCL11A TRERF1 GCM1 RBMS3 CIMIP5 LRGUK CIMAP1B
NDUFB7 SIVA1 SORCS2 RNASE13 SPARC SEPTIN4 AMOT SIGLEC7 OLFML2A NKAIN2 HAL AKT3 KANK3 SLC28A1 ANKRD44 FAM99A NME3 DKKL1 SPDYA CACNA1D COL13A1 SLC5A11 PELI2 DPM3 EGFL7
COXFA4L2 KLK6 CFAP251 PAGE4 OCLM CDK14 CFAP100 LIMCH1 CLUL1 SCG3 TFEC VSX2 LAX1 PREX1 MICAL2 BLK PI15 DRC2 TRPM2 P4HA3 FOXH1 ABCA13 PLCXD3 ROBO2 PCDHA8
GCGR ZNF488 PTP4A3 PGBD3 DLX3 GREB1L APLP1 BNIPL ST6GALNAC4 ATP8A2 SERINC2 CHTF18 ABCA9 MZT2A ARAP2 ZNF628 MST1 OLFML3 CYP2C8 CIITA HES4 AGXT MAMLD1 FITM1 SACK1E
KCNH3 GPR61 FUT3 KLHL33 DNAH10 C19orf38 FFAR2 CLDN14 C1orf116 FER1L5 PDLIM2 FAM89A GBA3 NDUFS7 KRT39 MYO15A DNMT3L MPG AHNAK2 KLKB1 LGALS7 SEMA5B SH2D6 BCL6B IQUB
TNFRSF11B ECEL1 ZDHHC22 HCLS1 MACC1 LOC93432 TBC1D29P PRKN PYY2 DKK3 VEGFD PRKAG2 TAL1 ANGPTL1 ZNF296 TSPAN8 PAK6 ELOVL3 KIF1A ZNF804A GC TPPP3 SFRP5 NOS3 MATN3
PRODH2 LGALS3 SAP25 RPLP1 PLG WIPF1 HSPA2 ALLC CD96 FAM78B LHFPL5 H2BC6 DOK3 MCHR1 FGA PEX39 PTHLH POU2AF1 MIA NOX1 CYTH4 MATN2 PNCK MZT2B ECM2
LYZL2 CHGB KCNN2 TSPAN12 EGR2 CYP4B1 CNTN4 CLMB ZNF524 PLA2G3 H2AC17 VANGL2 FADS6 ACTN3 PRSS30P RIPOR2 BTBD9 OPLAH TLR1 LAG3 ST20 GALR2 SLC12A8 CPA4 UBXN6
ACE2 GNMT IL40 TMC8 BCL2A1 SLC17A4 TUBA8 TBC1D3B TNFRSF9 CPA1 SLC1A1 CDH6 FNDC11 TNFSF14 KCNC1 CBFA2T3 CFAP300 ANKRD31 ZP1 GDF9 CPLX1 CFAP184 HEPHL1 DISP3 DPF3
LOC440600 RPSAP52 APH1B CIMAP1C MMP17 EMILIN1 NRN1 ENDOD1 GAL3ST1 NTN4 OXCT2 SAMHD1 KRT7 EBI3 ATP5F1D PCSK4 SLC17A8 CLDN16 ZIC5 CER1 H2BC7 SLC39A5 CD22 HES2 KRT17
VWDE NTNG1 TMEM86B PSTPIP1 ADAMTS2 MPZ KLC3 RETREG1 MYOZ3 VXN GREM2 PCDHGA11 ZFP91-CNTF RCBTB2 DPYSL4 CYP2D6 TEX15 DPP7 TAGLN ARTN KIAA0040 SPP1 CAV1 CFAP157 MCRIP1

Perturbed factor: SAFB2 (DataSet_02_102)
